# Methylprednisolone succinate_RKO

Organism: Homo sapiens
Source: Harmonizome dataset Tahoe Therapeutics Tahoe 100M Perturbation Atlas
Set type: drug perturbation
Association: gene-drug perturbation associations by differential expression of gene following drug perturbation
Measurement: gene expression by RNA-seq

Methylprednisolone succinate perturbation in RKO cell line (Tahoe Therapeutics)

Increased expression (100):
- ITGB1 (integrin subunit beta 1)
- SMURF2 (SMAD specific E3 ubiquitin protein ligase 2)
- PTK2 (protein tyrosine kinase 2)
- UBR5 (ubiquitin protein ligase E3 component n-recognin 5)
- PBX3 (PBX homeobox 3)
- BIRC6 (baculoviral IAP repeat containing 6)
- SRPK2 (SRSF protein kinase 2)
- TRIO (trio Rho guanine nucleotide exchange factor)
- UBA6 (ubiquitin like modifier activating enzyme 6)
- DLC1 (DLC1 Rho GTPase activating protein)
- OGA (O-GlcNAcase)
- FLNB (filamin B)
- MCL1 (MCL1 apoptosis regulator, BCL2 family member)
- NUP58 (nucleoporin 58)
- CRIM1 (cysteine rich transmembrane BMP regulator 1)
- ZFAND3 (zinc finger AN1-type containing 3)
- CALD1 (caldesmon 1)
- ARHGEF28 (Rho guanine nucleotide exchange factor 28)
- EEF1A1 (eukaryotic translation elongation factor 1 alpha 1)
- PRKDC (protein kinase, DNA-activated, catalytic subunit)
- MAST4 (microtubule associated serine/threonine kinase family member 4)
- PCBP2 (poly(rC) binding protein 2)
- TEAD1 (TEA domain transcription factor 1)
- DSCAM (DS cell adhesion molecule)
- NCKAP1 (NCK associated protein 1)
- HNRNPA2B1 (heterogeneous nuclear ribonucleoprotein A2/B1)
- PSME4 (proteasome activator subunit 4)
- MYH9 (myosin heavy chain 9)
- ANO6 (anoctamin 6)
- ERC1 (ELKS/RAB6-interacting/CAST family member 1)
- WAC (WW domain containing adaptor with coiled-coil)
- BBX (BBX high mobility group box domain containing)
- IGF2BP2 (insulin like growth factor 2 mRNA binding protein 2)
- SPTAN1 (spectrin alpha, non-erythrocytic 1)
- HSP90AB1 (heat shock protein 90 alpha family class B member 1)
- ECPAS (Ecm29 proteasome adaptor and scaffold)
- ATP13A3 (ATPase 13A3)
- RASA2 (RAS p21 protein activator 2)
- CANX (calnexin)
- UAP1 (UDP-N-acetylglucosamine pyrophosphorylase 1)
- PCNX1 (pecanex 1)
- TPM4 (tropomyosin 4)
- PSMD2 (proteasome 26S subunit ubiquitin receptor, non-ATPase 2)
- KDM2A (lysine demethylase 2A)
- YEATS2 (YEATS domain containing 2)
- SFPQ (splicing factor proline and glutamine rich)
- ANTXR2 (ANTXR cell adhesion molecule 2)
- NCOR1 (nuclear receptor corepressor 1)
- MACF1 (microtubule actin crosslinking factor 1)
- FMNL2 (formin like 2)
- NFAT5 (nuclear factor of activated T cells 5)
- P4HA1 (prolyl 4-hydroxylase subunit alpha 1)
- RBPJ (recombination signal binding protein for immunoglobulin kappa J region)
- DNAJC5 (DnaJ heat shock protein family (Hsp40) member C5)
- UBE3C (ubiquitin protein ligase E3C)
- SETD5 (SET domain containing 5)
- BTAF1 (B-TFIID TATA-box binding protein associated factor 1)
- MTDH (metadherin)
- YWHAZ (tyrosine 3-monooxygenase/tryptophan 5-monooxygenase activation protein zeta)
- ZEB1 (zinc finger E-box binding homeobox 1)
- SAMD4A (sterile alpha motif domain containing 4A)
- FNBP4 (formin binding protein 4)
- PGK1 (phosphoglycerate kinase 1)
- TBL1XR1 (TBL1X/Y related 1)
- MAP4K5 (mitogen-activated protein kinase kinase kinase kinase 5)
- DDAH1 (dimethylarginine dimethylaminohydrolase 1)
- UBR4 (ubiquitin protein ligase E3 component n-recognin 4)
- ADAM9 (ADAM metallopeptidase domain 9)
- FAM91A1 (family with sequence similarity 91 member A1)
- CD274 (CD274 molecule)
- AGAP1 (ArfGAP with GTPase domain, ankyrin repeat and PH domain 1)
- RBM33 (RNA binding motif protein 33)
- AXL (AXL receptor tyrosine kinase)
- ANXA5 (annexin A5)
- KMT2E (lysine methyltransferase 2E (inactive))
- CHD7 (chromodomain helicase DNA binding protein 7)
- PHC2 (polyhomeotic homolog 2)
- ERBIN (erbb2 interacting protein)
- PICALM (phosphatidylinositol binding clathrin assembly protein)
- CAPRIN2 (caprin family member 2)
- DYNC1H1 (dynein cytoplasmic 1 heavy chain 1)
- FNDC3B (fibronectin type III domain containing 3B)
- APP (amyloid beta precursor protein)
- USP9X (ubiquitin specific peptidase 9 X-linked)
- KTN1 (kinectin 1)
- MGAT5 (alpha-1,6-mannosylglycoprotein 6-beta-N-acetylglucosaminyltransferase)
- RB1CC1 (RB1 inducible coiled-coil 1)
- RUNX1 (RUNX family transcription factor 1)
- SNX9 (sorting nexin 9)
- EEF1G (eukaryotic translation elongation factor 1 gamma)
- MED13L (mediator complex subunit 13L)
- NBAS (NBAS subunit of NRZ tethering complex)
- P4HB (prolyl 4-hydroxylase subunit beta)
- ACTR3 (actin related protein 3)
- VMP1 (vacuole membrane protein 1)
- CTNNA1 (catenin alpha 1)
- AFF1 (ALF transcription elongation factor 1)
- CEP250 (centrosomal protein 250)
- MNAT1 (MNAT1 component of CDK activating kinase)
- SREK1 (splicing regulatory glutamic acid and lysine rich protein 1)

Decreased expression (100):
SEMA3A, HSPA5, MT2A, TPT1, ACTG1, ZNF438, TMSB10, RPLP1, RPS24, GAPDH, RPS6, RPS19, RPL35A, RRBP1, ADAMTS6, RPL34, SP100, FRMD4A, EIF1, RPS21, RPS12, RPL4, RPL8, RPL7A, ARHGAP22,
RPLP2, RPL32, RPS4X, EGR1, HSP90AA1, FTL, RPL23, RAB7A, FHIT, RPL17-C18orf32, RPL30, NABP1, HSPD1, NAV3, SGMS2, ARF1, ZSWIM6, EEF2, MT1X, RPL36, HDAC9, LOC112694756, HMGA1, GLRX, ABL2,
RPS20, YWHAB, CREB5, WNT2B, RPS15, RPLP0, RPL12, RPL38, GARS1, IFI16, INTS6, RPL6, MTAP, RACK1, ATF4, TIMP1, UBB, RPS27A, RPL26, CDKL1, SPRY4, RPL35, MSH4, RPL23A, MYL12A,
MYRFL, GNAS, SAMD9, RPL19, BLZF1, GFPT2, RPS10, PFN1, RPS8, GNB2, IRF2BP2, RSL24D1, EEF1B2, RPL36A, HMGB1, RPL31, RPL36AL, ERCC1, ZC3H12B, S100A9, UQCRB, RPS16, RPS3, IFITM2, IER2
